AC-80-DI95_0.01uM
Homo sapiens, Harmonizome dataset NIBR DRUG-seq U2OS MoA Box Gene Expression Profiles

Dose=0.01uM, Mafenide, Carbonic anhydrase inhibitor targeting CA1, CA3, CA4, CA5A, CA7, CA8, CA11, CA5B, CA10 (Novartis, 3998)

Link: https://pubchem.ncbi.nlm.nih.gov/compound/3998
Set type: drug perturbation
Association: gene-drug perturbation associations by differential expression of gene following drug perturbation
Measurement: gene expression by RNA-seq

Increased expression (16):
- CDC20 (cell division cycle 20)
- SNU13 (small nuclear ribonucleoprotein 13)
- ATOX1 (antioxidant 1 copper chaperone)
- RPL18 (ribosomal protein L18)
- POLR2E (RNA polymerase II, I and III subunit E)
- BOP1 (BOP1 ribosomal biogenesis factor)
- TNNT1 (troponin T1, slow skeletal type)
- GNG5 (G protein subunit gamma 5)
- CARNS1 (carnosine synthase 1)
- NDUFA13 (NADH:ubiquinone oxidoreductase subunit A13)
- SNRPB (small nuclear ribonucleoprotein polypeptides B and B1)
- COX8A (cytochrome c oxidase subunit 8A)
- UBB (ubiquitin B)
- NDUFB10 (NADH:ubiquinone oxidoreductase subunit B10)
- RNASEH1 (ribonuclease H1)
- BSG (basigin (Ok blood group))

Decreased expression (18):
PPP1R14C, EIF3M, TATDN1, PNN, LPCAT3, PAQR8, PAPSS1, IVNS1ABP, NANOS3, PHYH, GNAS, PTMA, POLR2M, ARL4D, DNAAF2, PIP4P1, BTN3A3, ARMC10
